Gene set: LIMK2 knockdown 96h HEPG2
Species: Homo sapiens
Database: Enrichr library L1000 Kinase and GPCR Perturbations
Set type: genes differentially expressed after knockdown, knockout, mutation or overexpression of the named gene
Resource: https://clue.io/

Up-regulated or higher (300):
ASB1 SSTR3 EYA3 ZSWIM1 SART3 HSPA12A MAPK8IP1 FLJ13224 ADGRB3 DNAJC28 FLJ11292 CHD2 C5AR2 TRPM6 TBXA2R RBM26 EIF4G2 DHX34 GNAO1 RPL7 ZNF480 MCF2 GAPDH CYLD RNF122
ANKS1B SYN2 LOC100130331 TAS2R4 SCN8A MLNR CHRNB4 CCDC33 WNT3 QRICH1 SPAM1 RBM12B-AS1 POU6F2 ADAM5 CCKAR LOC51145 ZNF221 GPR135 F2RL3 MOGAT2 SH2D3C NOS1 H3C12 PCDH11Y FGF22
EEF1G CADPS KIF25-AS1 RPS28 RPL18 ITFG2 MAML3 RPL28 PPBPP2 OR2J2 NCR1 GRM7 RBM5 MYEF2 VWA7 RBM48 MC2R PGK2 OTUD4 DDR1-DT FOXN3-AS2 NYX GMEB2 RFX3 LATS1
HCRTR1 OR7A10 ADCYAP1R1 SLC25A42 KCNA4 OR1E1 KRTAP2-4 ANO2 C22orf31 PCDH11X EFNA2 OR1A2 H2BC13 DYRK1A ATXN8OS TTC22 LPAL2 EDRF1 FCGR1A DIAPH2-AS1 ZNF235 MED25 BTN2A1 CEP41 OR2B2
CABP2 AMELX KRT38 ZNF549 KAT2A FETUB ADAM18 TNP2 URB1 MCM3AP IRS4 OR7C1 NHERF4 HCG4B VENTXP1 TNR ATF7 GABRA4 MAU2 WNT2B PRO2964 MAGEC3 SYT5 GCM1 WRNIP1
DSCR4 GUCY1B2 ACVR1B DLGAP2 DUSP21 GNRHR ZBTB33 ESS2 KCNC4 CRHR1 RIC3 OR2S2 AKAP6 EPM2A PSG11 OPRK1 GCNT4 ZNF287 IST1 RPS14 OR7E24 OPRM1 ATOH1 GABRQ PKNOX1
LINC01558 EPHB2 MYO7B L3MBTL1 ZBTB7A LZTS1 TULP2 EFCAB6 BSN ZBTB35 LOC100129648 FBXL18 UNC5C MTF2 R3HCC1L ZNF324B OPN1SW PHF24 DSTYK OR11A1 TBC1D29P HIVEP3 BEST2 XCR1 SCN10A
CHD5 LOC441204 OR2B6 B3GALT5 FBXW10B EFR3B NEUROD4 NOVA2 ZNF391 ZNF132 ZNF407 GLI2 LINC00652 NPPC SACK1E NR5A1 GAD2 VPS50 OSBPL7 PDC ERN1 TSSK2 AVPR1A KCNQ2 ACTR8
ICOSLG P2RX6 HEXA-AS1 SCAND2P GPR75 CDK3 DRICH1 CNOT4 TXNL4B ZNF460 NKRF BTNL3 PDE6A TRMU OR7E19P HOXB8 TTBK2 CYP2A7P1 HCN4 MAML1 NTN1 BAZ2A LOC100505960 TMEM143 UBE3A
CACNA1G H4C7 ALX3 IPO9 PAX3 ATP2B3 RARS2 TSBP1 GUCY2F MCHR1 DKFZP434C153 RPL39L RCVRN CACNG3 CDKL5 AP4E1 CCT8L2 CHRNA4 OPRD1 ADAM22 B3GALT1 FARP2 TACR1 PRLH ZNF280B
DLGAP1 PRRG3 FAM224A PRX GH2 OR2F2 RLBP1 NPHP1 MTNR1A PRY FRMD1 ATP2A2 TSSK1B ZNF214 RSPH6A RAD52 NLGN3 NPY2R SLC6A2 SRSF11 KIAA1654 PMFBP1 NAG18 ZKSCAN8 PRND
CAMK2B NPVF FRMPD4 POM121L2 PDE12 EPHA5 TEX15 IQSEC3 GNRH1 KNL1 MTRF1L NUP50 PKD2L2 FLJ20712 LRIT1 HR44 PRDM11 GJA9 AHCYL2 NPAP1 HES2 OR3A1 AMOT INSL6 AMELY

Down-regulated or lower (300):
SFT2D2, POU3F4, PSMB6, BCL9, OGG1, LILRA2, ZNF688, RANBP1, PSMB5, DNAJC16, CHRD, DCAF17, POLR2A, HEMK2, EVI5, CYREN, SKIC2, OAZ3, GOSR2, PTPA, KNOP1, GUCA1B, AGFG2, FAM110D, UPK3A,
NF2, FBXL8, SLC25A46, LYPLA2P1, RPL41, PNPLA2, CCDC9, MLH1, C11orf24, NLRX1, ZSCAN16, RAB1B, RHAG, UBXN6, ATMIN, EEF1A1, LILRA1, HIRIP3, MRPS14, MARCHF2, BET1L, GNAI2, PEX12, ASAH1, METTL5,
SLC66A3, PLSCR3, LINC01963, UBE2D4, PART1, COX5B, ALG3, LOC100129250, SMPD1, NCBP1, CNOT9, PSME1, GALK1, KRT8, ARHGEF12, STAM2, TM9SF2, SLC22A6, GGCX, SPTAN1, KRT3, SURF1, DPYSL2, ASCC2, GSTM4,
SPG21, CCDC90B, ACO1, IDUA, IDH1, OPRL1, TPRA1, HCFC1, CNN2, ATRAID, FCN2, RECQL5, HABP4, GEMIN2, RPS18, FAHD2A, PKD2L1, ACTR1B, GPR32, SUCLG1, EPHA1, WWC2, SEC13, UBE4B, DMTN,
SAMD14, GRM1, POT1, MTHFR, SNAPC5, ANKMY1, TINF2, MDM2, UPF3A, PRKRA, PTPN18, MRPL39, SERP1, JMJD7, IL21R, COLQ, SLC24A1, PFKFB4, SLC35A2, HIF1A, SIRT5, OARD1, POLR3D, SLC35F6, SLC16A5,
NIPSNAP1, ZHX3, BUB1, SHMT1, AP1AR, SIGLEC5, HLCS, C9orf40, SNRNP200, LILRA6, ERI2, AIMP2, KIAA0586, NUDT18, PALB2, SGF29, RABGAP1, VEGFB, PEX10, ICMT, UMPS, PYCR1, ARL2BP, PPP1R11, TSR3,
S100A5, ENDOG, H6PD, SMC2, GDF15, RRAGA, CCDC87, AURKAIP1, GOLGA2, KSR1, PFKFB2, IARS2, HYI, POLDIP2, TNFSF12, FECH, APOOL, DOLK, GYPB, GRTP1, CHRNE, DENND6B, KDM8, LSM2, ASIC4,
PIGQ, ASIC3, HFE, MCFD2, ARF4, AGPAT3, PIGC, CMC4, ZDHHC24, POMT2, TIMP1, AP1B1, GOLGA1, QTGAL, ADCK2, DPM2, BORCS6, PGAP2, ABCB8, SRRD, LINC00339, RBFA, TMEM186, GPR107, RHD,
TSPAN14, CFAP74, SLC39A9, GFPT1, AKR1A1, TMEM121, MEA1, WDR55, CYP20A1, MRPL20, PUS7L, GNPDA1, MAGEF1, TRIM10, RBBP4, KRT8P12, FH, TIMM17B, NMRK2, PDE6B, MTCH2, TADA3, B9D1, HEMK1, GOLGA5,
NSL1, LIM2, GLE1, TPRKB, COPG1, RHCE, ZBTB14, ATXN7L1, CYB561D2, CENPS, IKBKG, HTR6, SLC16A8, RNASEH1, STARD8, CREB3, B4GALT4, NABP2, IPPK, PIGO, USF2, COL19A1, FAM174C, TEX261, PLAA,
GFER, SDHB, GCDH, PAGR1, HOXA4, COQ7, SEC23A, RCN3, CZIB, ADI1, SLC1A6, ARL5A, MED8, MLLT10, SEPTIN11, SARDH, BTRC, HYAL2, NPRL3, NAGLU, EFCAB11, PEX13, ANAPC13, ZIC4, SPAG11A,
OCEL1, ARF5, SEC31A, EXOC6B, RPL23AP53, PCYT2, RPL30, CNDP2, VPS13D, FKBPL, RER1, NUP214, ATF6B, HMGB3P1, WASHC3, FAM86C1P, SORT1, SEC23IP, CALU, XYLB, CPLX2, CLCN1, APEX2, PPCDC, RUSF1
